Set: GSE135030 8 V 0 FLUDARABINE HUMAN
Species: Homo sapiens
Database: Enrichr library RummaGEO DrugPerturbations 2025
Study: GSE135030
Set type: genes differentially expressed after treatment with a drug or compound
Resource: https://rummageo.com/

Up-regulated or higher (1274):
ADPRH, RGPD5, FAM78B, CLIC2, TBC1D30, ACOXL, CORO1B, ZDHHC14, FGD6, SIN3B, DENND4A, AKR1C1, ZNF827, ZNF211, CLEC17A, GAS6, SYT12, AJAP1, REG4, TAPBPL, FSTL5, KIF3A, SPECC1, SWAP70, CAPN2,
AGAP1, HLA-B, TACC1, MED17, ST3GAL2, ARHGAP45, KCNK5, ELAC2, VTI1B, GBA3, CSRNP3, DDX5, MED23, ADGRD1, TARS3, RIOX1, FAM120B, MCAM, CRIM1, MOCS1, GPAT3, ITGB8, ZC3H12D, S100A2, ADGRA3,
NPNT, PIK3CG, LRRK2, PLEKHG3, SNN, CARD6, STK39, AKAP13, RNASEK, ADGRL2, GAREM1, FNIP2, TNNC1, SECISBP2L, MCM9, PRR13, RWDD1, DUSP5, SOX13, COLEC10, TRANK1, UPB1, VPS53, CD40, MGLL,
OTUD4, SEPTIN10, LCE1C, VCAN, NCOA7, MOGAT3, ARTN, SMAD3, CAMTA2, ZFHX2, ZNF711, IRAK2, TTC9, CRYZ, ANK3, HLA-E, RORB, ADAM8, CTNS, GALNT15, CDV3, ZNF506, PLIN2, TRAF3, SAMD9,
SCN2A, ARHGAP9, TIMP1, CRYBG1, ZNF780B, ZP4, PTPRG, RFFL, JAG1, PDE10A, PDLIM5, PLXNB1, NISCH, LAPTM5, TRAPPC10, MPRIP, WDR7, TFPI, PLAAT4, ANK1, DPH3, HSPA8, GABARAP, MOXD1, CYP2J2,
RIPK4, CD9, TPRG1L, EMX1, SERPINB8, ZBTB4, CCND1, TRAF1, CXCL14, RTTN, ANXA4, ACADM, DMD, TENM3, TMEM175, ANO9, PLD2, PNPLA4, TTYH2, ATMIN, YPEL5, SCD5, PKP2, BACE2, CSRNP1,
CTC1, DTX4, CFL2, FSD1L, ATOX1, PSEN2, CD164, SYS1, MAP2K4, IL10RA, INPP5K, EIF2AK3, KRT3, UBE2Z, ADTRP, CD38, LRFN5, SCO1, FOXE1, ARHGEF3, PRKCSH, RGS16, EPHA3, SRSF5, AFDN,
MALRD1, BCL9L, PARD3, NRG2, CTNND1, TNFRSF19, ABR, AMPD3, CLSTN1, PPP1R15A, TMPPE, SMARCD1, NLRP2, ARRB1, FOXO3, SFT2D1, IGF2R, PTPRD, IL2RG, KYNU, PRPF40B, MICAL1, CHST15, SERPINB10, CD74,
ITGB7, XRRA1, MUC15, CACNA1E, LARP4, ARHGAP32, CCR7, PLEC, TANK, BAZ2B, CSMD1, CD274, NBPF19, NFKBIA, AKR1C3, NAV2, INPP4B, PRKAA1, RNF19B, ABCD2, NT5DC1, IKZF3, PNISR, NIBAN1, ALPK1,
EIF5, PTPRK, PRSS50, STX11, PDPK1, FSTL3, PLPP6, PCDH18, SOS1, ROBO2, ATP8A1, TRIM6-TRIM34, TUT7, SP100, PRRX1, TYRP1, JAK2, ALDH9A1, ZBTB46, MINK1, NOTCH2, PLEK, LPCAT1, IFIH1, LEPROT,
HS3ST1, SPPL2A, MYO1E, ZNF626, PSEN1, PLEKHG2, HLA-DMB, CDH11, DCHS2, IER5, NBEA, BMP6, ANO10, BIRC3, THEMIS, CSNK1G3, TSPYL1, MKNK2, NLRC5, NXF3, DCAF4L2, ESAM, ATP6V0E1, HOOK1, RUNX3,
SV2A, DOCK5, CYS1, SLC40A1, SHROOM3, PAGE5, CARD8, SLITRK1, RFX5, MAP7D2, NECAP2, USP34, ARHGEF6, PCDHGB4, BCL2L1, VPS13B, NDFIP1, PIK3R3, VNN2, CTTN, ANKRD50, SERINC2, IRGQ, MUC16, AP4S1,
FBH1, NCKAP1L, HTRA3, RPS27L, CALCOCO1, ZNF480, SAMD5, RAB29, SRSF8, PRDM1, INKA2, ZNF780A, PERP, WDFY3, S1PR1, SLC27A4, METTL8, EPG5, ACSS3, LAMA1, SERPINB2, HS6ST3, ZNF708, ZNF33B, MSRB3,
POU3F1, GRIK4, DEPP1, HDGFL1, ILDR1, SAMD12, ANOS1, ZDHHC21, NEDD4L, SCYL2, MAML2, ZNF845, CACNA1D, CBX6, EPS8, PDCD1LG2, MAP3K5, EPHA2, HLA-DMA, DUSP10, NOL4L, GRK3, ZNF234, MEOX1, ANKRD33B,
PRL, XPC, BIRC2, HLA-DRA, TEAD1, LRP10, MCOLN2, FTL, VAMP2, PCDHGC3, INTS6, ANO3, CHFR, ETV1, SESN1, BMF, ZBTB38, TMEM178B, PBX3, ADAMDEC1, GPRC5C, CEMIP2, JADE2, MEI4, TIRAP,
ANKRD30A, PKHD1L1, NATD1, TENM2, SYTL2, MDGA1, PPP2R2C, SCO2, VIM, HSPH1, ISCU, ACTA2, NQO1, SPANXA2, STAT6, ZNF518B, KRT16, DCAF8L1, NDRG1, DLC1, ITGA1, DOCK8, IL12RB2, TMEM176A, DYNLL1,
RIPK1, CSRNP2, TFAP2B, BDKRB2, ZNFX1, MAPKBP1, AHRR, EMILIN2, ZNF737, PPP1R9B, BTG2, FASN, SSX1, PRKAG1, STAP2, RASSF6, RFTN1, DYNC1H1, DIP2B, MYEOV, CHST3, SLC38A9, MXD4, RASGRP3, PTPRE,
MTARC2, TREM1, IPCEF1, SLC12A7, TMEM273, BTN2A2, ABCA3, FAT1, MCC, SAMD9L, ANKRD52, TBK1, NCOR1, OGT, PIK3IP1, TRPV2, ARHGAP26, NRP1, UBLCP1, ICAM1, IL1R2, NRXN3, KCNMA1, RRM2B, MAGEA6,
MAPK10, S100A4, DGKB, IL21R, ZC3H12C, ZSCAN23, POGLUT1, RASGRP1, CHORDC1, SNX29, RHOV, SERPINB1, IRF6, BMPR2, SEMA5A, INPP1, SH3TC1, SLFN12, SYNE3, OR2V2, POU2AF1, EIF4G2, PIEZO2, PPFIBP1, CDC40,
TMEM9B, RABGAP1L, DIP2C, KALRN, DNMT3A, ZIM3, IMPACT, HIF1AN, BEX2, JUN, MAGEC2, MARK1, NCALD, CPT1A, PDGFC, RHOQ, XIRP2, SGCZ, CFLAR, OGFRL1, SLC43A2, MACF1, CDC37L1, NDST4, UGT2B17,
MREG, SEPTIN6, LRCH3, CD59, TMEM50A, TNIP1, ELAVL4, CREBBP, NFKBIZ, SYNPO, GPR15, CCSER2, RCBTB2, IL2RA, TRIM2, HACD4, ABCA12, TNFRSF21, EXOC2, TUSC3, CD84, CD79A, TMEM100, MLLT3, MDM2,
DLGAP1, MAB21L3, PIK3C2B, PYHIN1, MON2, TCTA, EML5, SEC14L2, ADA, FOXA2, SPOCK2, CPXM1, WWTR1, ADGRV1, CCND2, SSH1, DLGAP4, ZFAND4, CT45A10, RGS20, IL18BP, HAPLN3, COL19A1, CEP135, ECHDC2,
THEM5, B2M, CNTN5, CDH2, CTTNBP2NL, ZNF600, TRIM29, AQP9, S100A6, NBEAL2, TOM1L1, CDK18, PAFAH1B1, BMAL2, MECP2, SNX11, AMIGO1, PRDM11, CASZ1, CYP1B1, PCDHGB6, CYP20A1, CLEC16A, ANXA1, CMTM6,
GLB1, FLVCR2, SMIM3, MCRIP1, SREK1IP1, SLFN5, PEA15, HEPH, PTPN14, TP53INP1, SOCS4, RCAN1, IRF9, ACKR1, CHST7, TMEM176B, RB1, TMEM244, PSD3, GSPT2, KMT2D, ZNF37A, TNFRSF14, ZYG11A, CARMIL1,
DOCK11, BCL11B, CDPF1, HNF4G, ABCA6, FAR2, SPIC, ZNF223, PGA5, CLEC2D, WTAP, LTBP4, DAAM1, DDX17, S100A11, SLFN12L, KCNK13, EFNA1, SIPA1L3, TBX15, LRCH1, SOCS1, SYNE1, ADGRE1, ZNF816,
MYH9, TMCC2, RALGAPA1, HLA-DRB3, TNFRSF8, FKRP, GABRA5, TENT5A, PLEKHO1, NEDD1, TEX9, PTK2B, CD6, GAGE12J, KANSL1L, MAGEA1, MAST4, ZNF786, OCA2, XAF1, PTMS, C5AR1, MT2A, C3orf62, CHST12,
BMP5, FOXP1, NCOA5, TNFSF4, RND3, GPAT2, CDC42BPA, DSE, SELENOM, EHD3, IL1R1, HELB, TASL, PLAU, PDE4B, PBXIP1, CASC3, GRIA3, SPIN3, EVI2B, PDE4D, DUSP22, SOX4, PHLDA3, ANXA6,
ARID5A, TRIB1, IL4I1, EZR, FRK, CPA4, SERPINA1, ZNF594, LIN7A, SRGN, FAM174B, NLRP1, DIDO1, FRMPD2, SORT1, RANBP6, MARVELD1, RBM19, GABRA3, ZNF641, IER3, TSPAN12, CCR8, CNTLN, SESN3,
EPS15, CILK1, SRSF6, SH3BGRL, RASSF4, SLITRK4, BEND4, PLEKHG1, GNAQ, CYTH1, MTMR9, EPHB1, RBBP9, UNC13B, TLE4, MAT1A, ROBO1, AOC1, ST3GAL6, BCR, HLA-F, CASK, ZMAT3, ZNF615, THEMIS2,
HSPA12A, SIDT1, PLEKHM1, CIRBP, TRIM55, KIAA1217, TTPAL, ZNF611, ARID1B, PAPSS1, CLUH, TDRD12, ALDH2, ZNF160, BTBD3, EFR3A, LAMC2, F13A1, SPINT1, UGT2A3, NFKB2, CXCL10, ZNF35, VAMP5, SPAG7,
ATF7IP, BASP1, REV3L, ARHGEF11, PKN1, MAP3K14, TBCEL, ZNF521, PALM, PITPNA, HLA-DOA, EMP2, CIPC, MAT2A, PCMTD1, SHC3, DOCK9, KIF26B, TXNDC11, SOX9, ZBTB20, ARF3, ZNF281, CPNE5, DAPK1,
CHD3, TYW3, FAT2, CD44, RNF115, PEX5L, KDM4C, STAT1, KDM6B, BACC1, KLHL9, MRTFA, IFI27, GLS2, CYBRD1, NCOA1, LSP1, CDS2, SCAF8, MOB3B, SEMA4B, ADGRG6, OAS3, TCF7, LAMP1,
SLFN13, RSRP1, GUCY1A1, TNFAIP2, ABCA4, NR2F2, ACTN1, CALHM2, CASP1, NOTCH1, COL8A1, BCAS3, DTX3L, CYLD, NUB1, RAB9A, GIMAP4, ASCC3, MS4A1, KIF5C, ZNF267, MAGEA2B, ARFGEF2, UVRAG, GBP4,
CMA1, KDM2B, SMCR8, PYGB, RIGI, KRT79, CNKSR2, ATP1B1, ACVR1, HEXIM1, GPR132, PABPC4, ZNF286A, COL5A3, MCL1, WDR81, FLNA, FAT4, CBLN3, FAM135A, CTBP2, SLC7A6, GCNT1, GABRA4, LEF1,
VPS13D, BLK, MAGEA3, PCDHGA10, HMSD, MEST, PRKCZ, ABCC9, GBP1, FSCN1, TRAFD1, SQSTM1, CD80, TSPAN11, TMT1A, MGST3, RCN1, CBLN2, PTPRM, TRIM22, PIM2, ZNRF1, ACHE, SNX19, KIAA1671,
CPEB4, RIC1, SLAMF1, COL22A1, PLK2, RBMS3, GABRG3, NCR2, PARP12, AHNAK, PRPF8, TLN1, AIM2, PLXNA1, SENP6, GABRQ, MFGE8, LY6D, CD82, CTAG2, KHDRBS3, GPC4, SIX3, LY75-CD302, FREM1,
IL17RB, ZNF322, SPATA18, TMEM138, NAALADL2, CHDH, OXTR, IKBKE, NCKAP5, TFPI2, A4GALT, NEURL4, GPS2, MFAP5, CPNE8, TUBB2A, MPHOSPH8, ZNF804A, TXNDC5, STAT3, DCAF8, ARHGAP31, SSTR2, CRTAP, CNKSR3,
KATNIP, ANO5, PHLPP2, ZNF432, SGMS1, ANKFY1, RIMBP2, ZNF283, ZNF43, HCLS1, ITGB5, TSPAN33, GPR137B, MNDA, MALT1, TRIM61, ZNF490, KIF1C, POF1B, MMP16, ETV6, LRIG3, KLC3, PUS7L, CEP164,
SLC35D2, GRIN2A, SPRYD4, TULP4, GHR, PARP9, CYB5R1, STAC, CDC42BPB, TP63, AP2B1, DNAH17, HLF, PIK3R5, CD93, ZNF638, COL21A1, MYH6, LAG3, IGFLR1, SNX20, LOC102724428, ANXA7, RAB13, UBL7,
ATP10D, PACS1, PCNX1, CTSA, JUP, RAB21, FRMD4A, PRICKLE2, SCN3A, ETV3L, ZFYVE26, CHIC1, TBC1D4, PAX9, TIAM1, IL15, RORA, FBN1, TRIM41, LATS1, ZNF260, PLXNA4, EYA4, ITPR1, ZNF274,
VPS36, TMOD2, EPHX2, RGPD6, EDIL3, MBOAT2, TSPYL5, POLR2A, PRSS51, SUSD6, RNF152, DGKI, SULF2, PLA1A, NEURL1B, GHRL, FAM133A, GPRASP2, DOP1A, MVP, GAK, PHF1, ITGA5, TRIM52, IRF4,
CPA2, KCNMB1, GBP5, PIP4K2C, C6orf120, STING1, GLIS3, TPRG1, RUBCN, BMP2, MYO6, PLAAT3, MAP3K4, CSAG1, HBE1, CNN3, JAKMIP2, MBTPS1, FHIP1A, FOXN1, NTRK2, PATJ, N4BP1, ZFC3H1, RABEP1,
VRK2, ZNF175, ZNF501, EMC10, TM7SF3, CERS6, STEAP2, HS3ST3B1, ANKRD44, STX7, SH3BP2, SERPINA4, PNKD, PRDM2, CSAG3, GSTP1, SMARCA2, CHRM3, CAVIN3, SGPP2, ARHGAP23, TAGLN3, KRT17, IL3RA, PCDHGB5,
GUCY1B1, CLN5, ACER2, BCL3, MYO5A, SLCO2A1, TESPA1, PTGS2, TSPYL4, DSC3, TRIM38, GLB1L2, CES5A, OVCA2, SDC4, AP5M1, DNAJB6, TLN2, PPHLN1, OR2V1, SYPL2, FAM169A, RSU1, MED12, ZNF772,
ZNF540, MAGEA12, ADGRL3, PMPCB, TJP2, STXBP6, CD200, ADCY6, GPR153, KCND2, MOCOS, VCAM1, MARCO, CREBL2, CTSS, MAPKAP1, TP53, ZC3H12A, ACADSB, MACC1, TDO2, MYO3B, SLC2A6, IFIT5, CYP4V2,
ZNF544, CTNND2, MANEA, MEF2D, ZBTB24, STK4, LZTS1, N4BP2L2, IDS, HNF1B, WDR11, NCKAP1, FHL2, TNFAIP3, SEMA4C, MYO10, SIDT2, FUT7, ZNF766, CLNK, CTSH, GNS, CACNA2D1, NFIB, NCCRP1,
PLOD2, PHF11, MTA2, PCGF2, ZNF808, CYB561A3, TRAPPC1, STXBP5, ACOX1, C14orf132, TIGAR, CLIC6, FERMT1, POU2F3, ZZEF1, ZNF81, WASHC2A, DSG2, ADAM22, PAG1, HIVEP1, TEP1, SRC, DZIP1, ZNF649,
IRAK4, NEDD9, USP15, ASPH, LPL, ENTPD2, TTLL7, CTSO, AHCYL2, IQSEC1, VPS35L, PRRT3, DOCK10, HERC6, JAK3, DNAJB2, IKBKB, GCGR, SELENOT, SMOC2, UBD, SLIT3, FMNL3, SAMD4A, CCL22,
EBI3, CYP2S1, CST3, SPRY4, SPRYD3, ZNF331, TEKT4, PACSIN1, BTBD9, EHD1, TRIM35, RELB, SPATS2, NPL, ATL1, FAM13B, MAP9, DST, ZNF254, ARSD, CRISP3, GPHN, DNAJA1, AMOTL2, AFAP1L2,
HTR1B, DUSP4, KLF8, ABCA5, VANGL2, SMARCA1, NKAIN2, MYO16, SOX5, TTF2, PARP14, LGALS3BP, SOCS2, STAT5A, MAT2B, HLA-A, CAVIN2, TMEM140, ANTXR2, ITM2B, HECTD3, EHHADH, NCAPG, SLCO5A1, STK32B,
PDLIM4, MAGEC1, ADD1, SVIL, RNF146, PCDHGA6, DENND2B, KCNC4, ZNF350, FOXP4, AGPAT4, TRIM8, TRIM13, ACP2, PLXNC1, SCIMP, CD86, GADD45A, OSTM1, SLC7A2, BCL2L11, RBM5, JPH4, ANKRD13C

Down-regulated or lower (888):
AARS1, ABCB10, ABCB6, ABCG1, ABHD14B, ABHD4, ABL1, ACAA2, ACSF2, ACSL3, ACSL4, ACSS2, ACTMAP, ACVR2B, ADAM15, ADD3, ADNP2, ADPRS, AGTPBP1, AHCY, AHCYL1, AK2, AK4, AKAP17A, AKR1A1,
AKR1B1, AKT1, ALDH18A1, ALDH5A1, ALDH6A1, ALDOC, ALKBH5, AMMECR1, AMOT, ANKRD13A, ANKRD13B, ANKRD27, ANLN, ANP32B, AP3D1, AP3S1, APH1A, APOBEC3B, ARG2, ARHGAP11A, ARHGAP19, ARHGAP33, ARHGAP6, ARHGAP9, ARHGEF18,
ARHGEF39, ARHGEF7, ARL4C, ARL6IP1, ARPC1A, ASCL1, ASF1B, ASNS, ASPM, ATAD2, ATAD5, ATP1A4, ATP1B3, ATP2A2, AURKA, AURKB, AUTS2, AVL9, B3GNT7, B4GALT2, B4GALT5, BANK1, BAZ1B, BCHE, BCKDHA,
BHLHA15, BHLHE40, BICD2, BIRC5, BLM, BMP8B, BNIP3, BNIP3L, BRCA1, BRD3, BRI3BP, BUB1B, BUB3, C18orf54, C5, C9orf40, CALM3, CALU, CAMK1D, CAMK2D, CAMSAP1, CAND1, CANX, CARHSP1, CAV1,
CBFA2T3, CBX3, CCDC74A, CCNA2, CCNB1, CCNB2, CCNE2, CCNF, CD300A, CD55, CD83, CD99, CDC20, CDC25A, CDC25B, CDC45, CDC6, CDC7, CDCA2, CDCA4, CDCA5, CDCA7, CDCA7L, CDCA8, CDH17,
CDIP1, CDK1, CDK16, CDK2, CDK4, CDK5R1, CDK5RAP2, CDKN2C, CDKN3, CDT1, CDYL, CELSR1, CENPE, CENPF, CENPK, CENPN, CENPP, CENPU, CEP55, CEP57, CERS2, CHAF1A, CHAF1B, CHAMP1, CHEK1,
CHI3L2, CHMP7, CHPT1, CHST10, CHSY1, CIP2A, CKAP5, CKS1B, CKS2, CLDND1, CLEC1B, CLIC4, CLMN, CLSPN, CLSTN1, CLTC, COCH, COLGALT1, COPS6, COTL1, CPAP, CR1, CR2, CREB3L2, CREM,
CS, CTNNAL1, CTNNB1, CXXC1, CYP51A1, CYTH3, DCP2, DDIT4, DDX39A, DDX39B, DDX41, DDX50, DEK, DENND1A, DENND1B, DENND2D, DHFR, DHRS13, DHTKD1, DHX32, DIAPH3, DIPK2A, DLGAP5, DNA2, DNAJB9,
DNAJC1, DNAJC3, DNASE1L3, DNMBP, DNMT1, DOCK6, DONSON, DOT1L, DPCD, DPM2, DPYSL2, DTL, DTX1, DUT, DYM, DYNC2I2, E2F1, E2F2, E2F8, EDEM1, EEIG1, EGLN1, EHMT1, EIF2A, EIF3B,
EIF4A3, EIF4H, ELMO1, EMB, EMC1, ENO1, ENO2, EPB41, EPB41L5, ERAP2, ERCC5, ERCC6L, ERN1, ERP44, ESCO2, ESYT1, ETFA, ETV4, ETV5, EVL, EXO1, EXOSC2, EXOSC5, EZH2, FAM107B,
FAM114A1, FANCA, FANCC, FANCD2, FANCG, FANCI, FASN, FBXO34, FBXO5, FDFT1, FDPS, FEN1, FIGNL1, FKBP5, FLT1, FMNL2, FN3KRP, FOXM1, FOXRED2, FUCA1, FUT8, FYN, GAA, GALE, GALK2,
GANAB, GAPVD1, GARS1, GAS2L3, GAS7, GATM, GBE1, GCHFR, GDA, GGCT, GGH, GINS1, GINS2, GLE1, GLO1, GLUL, GMPS, GNB2, GNE, GNGT2, GNL3, GNPDA1, GOLT1A, GPAA1, GPER1,
GPN3, GPR157, GPR183, GPSM2, GPT2, GRAP2, GRPEL2, GSDME, GSR, GSTCD, GTF3C5, GTSE1, GUSB, H2AX, H2AZ1, H2BC11, H2BC18, H2BC4, H2BC9, H3C7, HACL2, HADH, HDAC7, HDHD5, HELLS,
HILPDA, HIP1, HJURP, HMGA1, HMGB1, HMGB2, HMGB3, HMGCR, HMGCS1, HMGN2, HMGXB4, HMMR, HNRNPAB, HNRNPC, HOMER1, HOMER2, HOOK2, HPCAL1, HPS3, HS2ST1, HSD17B12, HSD17B8, HSP90B1, HSPA13, HSPA4L,
HSPA5, HTR6, HTRA1, IARS1, ICAM2, ID2, ID3, IDH2, IDI1, IFITM1, IGF1R, IGF2BP2, IGF2BP3, IKZF1, IL16, ILF3, IMPDH2, INAVA, INCENP, INF2, INPP5F, INSR, INTS13, IPO5, IPO7,
IQGAP2, IRAK1, IRF8, ITGA4, ITM2A, ITPRIPL1, JAK1, JAM2, JARID2, JMJD6, JPT2, JSRP1, KCNAB2, KCNMB3, KCTD12, KCTD5, KDELR1, KDM3A, KDM4B, KIAA0930, KIAA1958, KIF11, KIF14, KIF15, KIF18A,
KIF18B, KIF20B, KIF22, KIF23, KIF2A, KIF2C, KIF4A, KIFC1, KLF3, KLHL23, KNTC1, KPNA2, KPNB1, KYAT1, LARGE1, LBR, LDHA, LDHB, LDLR, LDLRAD3, LIN54, LMNB1, LMNB2, LNPK, LONP1,
LONRF1, LPGAT1, LRIG1, LRP12, LRP5, LRPPRC, LRRC58, LRRC59, LRRC8A, LSM11, LSM4, LYPD6B, MAD2L1, MANF, MAP4K4, MAPK13, MASTL, MAZ, MCM10, MCM3, MCM4, MCM5, MCM6, MCM7, MCMBP,
MCTP1, MCUR1, MDH2, MEF2A, MELK, MELTF, MEX3D, MGAT4A, MGAT5, MIB1, MICAL3, MICB, MIMS1, MIOS, MLEC, MMAB, MMP1, MMS19, MORF4L2, MRGBP, MSANTD3, MSH2, MSMO1, MTDH, MTFP1,
MTHFD1, MTHFD1L, MTHFD2, MVD, MVK, MXI1, MYBL2, MYC, MYDGF, MYLIP, MYO18A, MYO1G, MZB1, MZT1, N4BP3, NAA50, NAB1, NACC2, NANS, NAP1L1, NCAPD2, NCAPD3, NCAPG, NCAPG2, NCAPH,
NCKIPSD, NCS1, NDC1, NDC80, NDST1, NDUFAB1, NECTIN1, NEK2, NELFB, NFATC1, NFIL3, NMT2, NONO, NRCAM, NRIP1, NRM, NRROS, NSMCE3, NSMF, NT5C3A, NT5DC2, NUCB2, NUCKS1, NUDCD3, NUDT21,
NUP155, NUP58, OAT, OCLN, OPN3, OSBPL11, OSTC, OTULINL, P2RY8, P3H2, P4HB, PACSIN2, PAICS, PAIP2B, PAQR4, PAQR8, PCDHA6, PCLAF, PCNA, PCYT2, PDCL, PDE3B, PDIA3, PDIA4, PDIA5,
PDIA6, PDLIM1, PDPK1, PDXK, PDXP, PDZD8, PEG10, PELI1, PELO, PFKFB4, PFKP, PGAM4, PGK1, PGM1, PGPEP1, PGRMC1, PHACTR1, PHF13, PHF19, PHGDH, PHLPP1, PIEZO1, PIK3AP1, PIK3R6, PKM,
PKMYT1, PKP4, PLAC8, PLEKHA2, PLEKHA7, PLEKHB1, PLEKHH3, PLK1, PLK4, PLP2, PLS1, PM20D2, POGLUT2, POGLUT3, POLD1, POLD2, POLD3, POLE3, POLR2H, POLR3D, PPIA, PPIB, PPM1L, PPP1R26, PPP1R3B,
PPP2R3B, PPY, PRC1, PREB, PRIM1, PRKCA, PRKCE, PRKCH, PRKD3, PRKDC, PRNP, PRPF38B, PRPF4, PRPS2, PRR11, PRXL2A, PSAT1, PSMB2, PTAFR, PTBP1, PTGES3, PTK2, PTPRA, PTPRC, PTTG1,
PXDN, PYCR1, RAB11FIP4, RAB14, RAB27A, RAB33B, RABL6, RACGAP1, RAD18, RAD21, RAD23A, RAD51AP1, RAD54B, RAD54L, RASA3, RASSF1, RBBP4, RBBP7, RBBP8, RBM15, RCC1, RCC2, RECQL4, REEP4, RERE,
RFC2, RFC3, RFC4, RFC5, RFWD3, RGS19, RHNO1, RHOBTB2, RHOBTB3, RIMKLA, RIOK3, RIPK2, RLF, RMI1, RMI2, RMND5A, RNASE1, RNF130, RNF138, RNF144A, RNF187, RNF24, RNPS1, RPA3, RPL12,
RPL22, RPN1, RPN2, RPS24, RRAGD, RRM1, RRM2, RSL24D1, RTN3, S100A9, SAE1, SAMSN1, SAPCD2, SDC1, SDCBP, SEC13, SEC14L1, SEC23B, SEC61G, SEL1L3, SELL, SEPTIN7, SET, SETD7, SF3B2,
SFTPA2, SFXN1, SGO2, SH3D19, SHCBP1, SHMT2, SIAH2, SKA1, SLBP, SLC15A4, SLC16A1, SLC16A3, SLC16A6, SLC19A2, SLC1A5, SLC25A10, SLC25A15, SLC25A25, SLC25A5, SLC2A1, SLC2A3, SLC31A1, SLC37A4, SLC39A10, SLC39A7,
SLC39A8, SLC3A2, SLC43A1, SLC4A7, SLC7A5, SLC9D1, SLPI, SMARCB1, SMC1A, SMC4, SMCO4, SMPD4, SND1, SNRPA, SNRPA1, SNX5, SOX12, SPAG5, SPARC, SPC24, SPC25, SPON2, SPTBN2, SQLE, SREBF1,
SSR1, SSR3, SSRP1, ST6GALNAC4, STARD13, STARD3NL, STIL, STK17B, STK38L, STMN1, STOM, STRBP, STS, STXBP1, SUN1, SURF4, SUSD3, SUV39H1, SYDE2, SYPL1, TACC3, TBL1XR1, TBL2, TCEA1, TCF19,
TCF7L1, TES, TESMIN, TEX30, TFDP1, TFRC, TGFBR1, TGFBR3, TIAM2, TICRR, TIMELESS, TK1, TLR10, TM9SF3, TMED10, TMED4, TMED9, TMEM106C, TMEM109, TMEM154, TMEM245, TMEM65, TMEM97, TMOD1, TMPRSS3,
TMTC4, TMX1, TNFRSF11A, TOMM20, TONSL, TOP2A, TOR4A, TOX2, TPD52, TPI1, TPX2, TRAIP, TREML2, TRIB2, TRIB3, TRIM4, TRIP13, TRIQK, TSC22D3, TTK, TUBA1B, TUBB4B, TUBG1, TUBGCP3, TUT4,
TWSG1, TXNIP, TXNRD1, TYMS, UAP1, UBA2, UBE2C, UBE2D2, UBE2E1, UBL4A, UBR7, UBTD2, UGCG, UHRF1, UIMC1, UNG, UQCRC1, USP1, USP32, UST, UXT, VANGL1, VDAC1, VDAC2, VDAC3,
VEGFA, VEGFB, VGLL4, VLDLR, VPS35, VRK1, VSIG2, WDHD1, WDR5, WDR54, WDR76, WEE1, WIPI1, WNT10A, XPO1, XYLT1, YARS1, YBX1, YPEL2, YWHAG, YWHAH, YWHAQ, ZCCHC14, ZDHHC4, ZFY,
ZGRF1, ZMIZ1, ZNF107, ZNF273, ZNF358, ZNF367, ZNF395, ZNF595, ZNF850, ZNF92, ZNRF2, ZWILCH, ZWINT
